Organism: Homo sapiens
Source: Harmonizome dataset LINCS L1000 CMAP Signatures of Differentially Expressed Genes for Small Molecules
Set type: small molecule perturbation
Association: gene-small molecule associations by differential expression of gene following small molecule perturbation
Measurement: gene expression by L1000 assay

Increased expression (10):
ASS1, PTGS1, 1060P11.3, LYZ, NEB, DUSP4, COL3A1, SHB, PSAP, TIMP3

Decreased expression (25):
ABLIM1, AXL, CPM, CSGALNACT1, CXCL12, IRS2, KIF23, LDLR, MOK, PCOLCE2, PDLIM5, PODXL, PTX3, RFX5, SLC39A8, SMAD3, SMS, STOM, SYNE1, TFPI, TGFBR3, TNS3, TPM1, TSPAN8, ZDHHC6

Set: BRD-K93658967_-666_A375_6.0_h_10.0_um
